# NU-1025-608

Organism: Homo sapiens
Source: Harmonizome dataset CMAP Signatures of Differentially Expressed Genes for Small Molecules
Set type: small molecule perturbation
Association: gene-small molecule associations by differential expression of gene following small molecule perturbation
Measurement: gene expression by microarray

Increased expression (98):
- SH3GL3 (SH3 domain containing GRB2 like 3, endophilin A3)
- TGM5 (transglutaminase 5)
- LMAN1 (lectin, mannose binding 1)
- PRKCA (protein kinase C alpha)
- EFEMP1 (EGF-like fibulin extracellular matrix protein 1)
- ELF4 (E74 like ETS transcription factor 4)
- C2orf72 (chromosome 2 open reading frame 72)
- GAB1 (GRB2 associated binding protein 1)
- GMIP (GEM interacting protein)
- PRB1 (proline rich protein BstNI subfamily 1)
- CTC1 (CST telomere replication complex component 1)
- HOXA7 (homeobox A7)
- LPAR1 (lysophosphatidic acid receptor 1)
- ARHGEF6 (Rac/Cdc42 guanine nucleotide exchange factor 6)
- HDC (histidine decarboxylase)
- CIRSR (corepressor of RBPJ and splicing regulator)
- AXIN1 (axin 1)
- CCDC40 (coiled-coil domain 40 molecular ruler complex subunit)
- SIL1 (SIL1 nucleotide exchange factor)
- TPMT (thiopurine S-methyltransferase)
- DYSF (dysferlin)
- RANBP10 (RAN binding protein 10)
- DDX28 (DEAD-box helicase 28)
- ADAMTS6 (ADAM metallopeptidase with thrombospondin type 1 motif 6)
- TREX1 (three prime repair exonuclease 1)
- ADH7 (alcohol dehydrogenase 7 (class IV), mu or sigma polypeptide)
- ZNF668 (zinc finger protein 668)
- OSBPL7 (oxysterol binding protein like 7)
- SHMT1 (serine hydroxymethyltransferase 1)
- ACACA (acetyl-CoA carboxylase alpha)
- GJB3 (gap junction protein beta 3)
- COX15 (cytochrome c oxidase assembly factor COX15)
- TANC2 (tetratricopeptide repeat, ankyrin repeat and coiled-coil containing 2)
- SPN (sialophorin)
- AJAP1 (adherens junctions associated protein 1)
- RGP1 (RGP1 partner of RAB6A GEF complex)
- PLK3 (polo like kinase 3)
- BAZ2A (bromodomain adjacent to zinc finger domain 2A)
- GRK6 (G protein-coupled receptor kinase 6)
- MTARC1 (mitochondrial amidoxime reducing component 1)
- KDM4B (lysine demethylase 4B)
- PCGF1 (polycomb group ring finger 1)
- FRMD8 (FERM domain containing 8)
- ULK2 (unc-51 like autophagy activating kinase 2)
- SLC12A4 (solute carrier family 12 member 4)
- CDKAL1 (CDKAL1 threonylcarbamoyladenosine tRNA methylthiotransferase)
- MAGOH2P (mago homolog 2, pseudogene)
- GFOD2 (Gfo/Idh/MocA-like oxidoreductase domain containing 2)
- SBNO2 (strawberry notch homolog 2)
- IL7R (interleukin 7 receptor)
- CCNT1 (cyclin T1)
- CEACAM21 (CEA cell adhesion molecule 21)
- ARRB2 (arrestin beta 2)
- BRF1 (BRF1 general transcription factor IIIB subunit)
- SGSH (N-sulfoglucosamine sulfohydrolase)
- NFKBIB (NFKB inhibitor beta)
- CACNB1 (calcium voltage-gated channel auxiliary subunit beta 1)
- ZFP36 (ZFP36 zinc finger CCCH-type)
- PRPF18 (pre-mRNA processing factor 18)
- TRPA1 (transient receptor potential cation channel subfamily A member 1)
- ATXN8OS (ATXN8 opposite strand lncRNA)
- DYRK3 (dual specificity tyrosine phosphorylation regulated kinase 3)
- HUS1 (HUS1 checkpoint clamp component)
- MZF1 (myeloid zinc finger 1)
- USP2 (ubiquitin specific peptidase 2)
- FKBP8 (FKBP prolyl isomerase 8)
- CD84 (CD84 molecule)
- CYP1B1 (cytochrome P450 family 1 subfamily B member 1)
- GYPC (glycophorin C (Gerbich blood group))
- STAB1 (stabilin 1)
- UBE4B (ubiquitination factor E4B)
- CYP1A1 (cytochrome P450 family 1 subfamily A member 1)
- WWC2 (WW and C2 domain containing 2)
- WDTC1 (WD and tetratricopeptide repeats 1)
- ZNF428 (zinc finger protein 428)
- CEACAM5 (CEA cell adhesion molecule 5)
- OR10H3 (olfactory receptor family 10 subfamily H member 3)
- HTR4 (5-hydroxytryptamine receptor 4)
- SLPI (secretory leukocyte peptidase inhibitor)
- TP53I11 (tumor protein p53 inducible protein 11)
- IGKC (immunoglobulin kappa constant)
- MAST2 (microtubule associated serine/threonine kinase 2)
- CTIF (cap binding complex dependent translation initiation factor)
- FOXRED2 (FAD dependent oxidoreductase domain containing 2)
- CPSF1 (cleavage and polyadenylation specific factor 1)
- GRM1 (glutamate metabotropic receptor 1)
- CTAGE9 (CTAGE family member 9)
- NUP42 (nucleoporin 42)
- NEU3 (neuraminidase 3)
- AAMDC (adipogenesis associated Mth938 domain containing)
- MTF1 (metal regulatory transcription factor 1)
- GDPD5 (glycerophosphodiester phosphodiesterase domain containing 5)
- PKD1 (polycystin 1, transient receptor potential channel interacting)
- FBXO38 (F-box protein 38)
- ATG4B (autophagy related 4B cysteine peptidase)
- DCP1A (decapping mRNA 1A)
- MAPK8IP2 (mitogen-activated protein kinase 8 interacting protein 2)
- FAM153A (family with sequence similarity 153 member A)

Decreased expression (99):
- A4GNT (alpha-1,4-N-acetylglucosaminyltransferase)
- ABHD18 (abhydrolase domain containing 18)
- ABHD3 (abhydrolase domain containing 3, phospholipase)
- ADGRB1 (adhesion G protein-coupled receptor B1)
- ADGRE5 (adhesion G protein-coupled receptor E5)
- ADM2 (adrenomedullin 2)
- AIM2 (absent in melanoma 2)
- ALDH2 (aldehyde dehydrogenase 2 family member)
- ALX3 (ALX homeobox 3)
- ANKRD36B (ankyrin repeat domain 36B)
- AP4M1 (adaptor related protein complex 4 subunit mu 1)
- ARHGEF38 (Rho guanine nucleotide exchange factor 38)
- ARSL (arylsulfatase L)
- AURKC (aurora kinase C)
- BAGE (B melanoma antigen)
- CAPG (capping actin protein, gelsolin like)
- CBL (Cbl proto-oncogene)
- CBX8 (chromobox 8)
- CCDC7 (coiled-coil domain containing 7)
- CCDC70 (coiled-coil domain containing 70)
- CCK (cholecystokinin)
- CCNO (cyclin O)
- CD3E (CD3 epsilon subunit of T-cell receptor complex)
- CD5 (CD5 molecule)
- CDH10 (cadherin 10)
- CHKB (choline kinase beta)
- CLEC4E (C-type lectin domain family 4 member E)
- CPB1 (carboxypeptidase B1)
- CST4 (cystatin S)
- CUBN (cubilin)
- DCUN1D2 (defective in cullin neddylation 1 domain containing 2)
- DENND4C (DENN domain containing 4C)
- DEPDC5 (DEP domain containing 5, GATOR1 subcomplex subunit)
- DHTKD1 (dehydrogenase E1 and transketolase domain containing 1)
- DPEP1 (dipeptidase 1)
- DRP2 (dystrophin related protein 2)
- DSCAM (DS cell adhesion molecule)
- DYRK4 (dual specificity tyrosine phosphorylation regulated kinase 4)
- FBXO31 (F-box protein 31)
- FOXO3 (forkhead box O3)
- GABBR1 (gamma-aminobutyric acid type B receptor subunit 1)
- GABRR2 (gamma-aminobutyric acid type A receptor subunit rho2)
- GAREM1 (GRB2 associated regulator of MAPK1 subtype 1)
- GNG4 (G protein subunit gamma 4)
- GPR35 (G protein-coupled receptor 35)
- GRIP2 (glutamate receptor interacting protein 2)
- H3C8 (H3 clustered histone 8)
- H4C5 (H4 clustered histone 5)
- HPX (hemopexin)
- IFNA4 (interferon alpha 4)
- IL12RB1 (interleukin 12 receptor subunit beta 1)
- IL36RN (interleukin 36 receptor antagonist)
- INSL4 (insulin like 4)
- KBTBD4 (kelch repeat and BTB domain containing 4)
- KCNMB3 (potassium calcium-activated channel subfamily M regulatory beta subunit 3)
- KLHL36 (kelch like family member 36)
- KRI1 (KRI1 homolog)
- KRT75 (keratin 75)
- LARP6 (La ribonucleoprotein 6, translational regulator)
- LOC100272216
- LPAR3 (lysophosphatidic acid receptor 3)
- LRCH3 (leucine rich repeats and calponin homology domain containing 3)
- MACROH2A2 (macroH2A.2 histone)
- MFGE8 (milk fat globule EGF and factor V/VIII domain containing)
- MS4A6A (membrane spanning 4-domains A6A)
- NELL2 (neural EGFL like 2)
- NFIC (nuclear factor I C)
- NLRX1 (NLR family member X1)
- NPY1R (neuropeptide Y receptor Y1)
- NUDT2 (nudix hydrolase 2)
- POGLUT1 (protein O-glucosyltransferase 1)
- POLD4 (DNA polymerase delta 4, accessory subunit)
- POMT2 (protein O-mannosyltransferase 2)
- PPAN (peter pan homolog)
- PPP1R26 (protein phosphatase 1 regulatory subunit 26)
- PSG7 (pregnancy specific beta-1-glycoprotein 7)
- RCAN2 (regulator of calcineurin 2)
- RNASEL (ribonuclease L)
- RNF141 (ring finger protein 141)
- SCAI (suppressor of cancer cell invasion)
- SELL (selectin L)
- SLC17A4 (solute carrier family 17 member 4)
- SLC8B1 (solute carrier family 8 member B1)
- SMCO4 (single-pass membrane protein with coiled-coil domains 4)
- SND1-IT1 (SND1 intronic transcript 1)
- SNX10 (sorting nexin 10)
- SUSD4 (sushi domain containing 4)
- TM6SF1 (transmembrane 6 superfamily member 1)
- TMEM209 (transmembrane protein 209)
- TRBV10-2 (T cell receptor beta variable 10-2)
- TREM2 (triggering receptor expressed on myeloid cells 2)
- TRPV1 (transient receptor potential cation channel subfamily V member 1)
- TSPAN32 (tetraspanin 32)
- VPS39 (VPS39 subunit of HOPS complex)
- XYLT2 (xylosyltransferase 2)
- ZBED1 (zinc finger BED-type containing 1)
- ZBTB16 (zinc finger and BTB domain containing 16)
- ZNF219 (zinc finger protein 219)
- ZNF652 (zinc finger protein 652)
